Set: SUZ12 DEPLETION human GSE6015 sample 146
Species: Homo sapiens
Database: Enrichr library Gene Perturbations from GEO
Study: GSE6015
Set type: genes differentially expressed after knockdown, knockout, mutation or overexpression of the named gene
Resource: http://www.ncbi.nlm.nih.gov/geo/

Up-regulated or higher (271):
ACADVL, ACTB, ADD3, AGPAT1, AHNAK, ANXA2, ANXA2P2, AP2M1, AP2S1, APLP2, ARF4, ARL4C, ARL6IP1, ARPC1A, ARPC1B, ASNS, ASPH, ATF4, ATOX1, ATP1A1, ATP5F1E, ATP5MJ, ATP6V1F, ATP6V1G1, B2M,
BDNF, BGN, BMI1, BZW1, C5orf15, CADM1, CALM2, CAMK2N1, CAPNS1, CAVIN3, CCND1, CCNI, CD164, CD59, CD99, CDKN1A, CEBPB, COL1A1, COL1A2, COL6A3, COX7C, CPA4, CTCFL, CTSL, CXCL12,
CYP1B1, DAD1, DCP2, DDAH1, DDIT4, DDOST, DERL2, DKK1, DUSP5, EEF1A1P9, EEF1G, EEF2, EFEMP1, EIF4A1, ELN, EMP3, ERO1A, FKBP1A, FOXD1, FST, FSTL1, FTH1, FTH1P5, FXYD5, GABARAP,
GABARAPL2, GAPDH, GARS1, GFPT1, GLIPR1, GMFB, GNAS, GOLGA7, GSTO1, GSTP1, H3-3B, HADHB, HEG1, HERPUD1, HLA-B, HLA-C, HLA-G, HMGA1, HMGA2, HMGB1, HPCAL1, HSBP1, HSD17B10, HSPA5, ID1,
ID2, IER3, IFITM1, IFITM2, IFITM3, IGF2BP3, IGFBP3, IGFBP4, IL11, INHBA, INSIG1, ITGA2, ITM2B, JAK1, KLHDC3, LAMC1, LAMTOR5, LEPROT, LGALS1, LGALS3, LOC100505584, LOXL1, LPXN, LRP10, LRRC17,
LTBP1, LYPD1, MAGED2, MAPK6, MARCKSL1, MEST, MGST3, MMP1, MRPL33, MSN, MT1E, MT1F, MT1G, MT1H, MT1HL1, MT2A, MYDGF, NDRG1, NDUFA1, NDUFA13, NDUFB1, NDUFV2, NEDD8, NGRN, NLRP1,
NME1-NME2, NOP53, NPIPA1, NPTN, NPTX1, NT5E, OSTM1, P4HB, PABPC3, PALM2AKAP2, PDIA6, PGAM1, PHLDA1, PKD1P1, PLAU, PLEKHA5, PLEKHB2, PLK2, PLOD2, PLP2, PNRC2, PPP1R11, PRSS23, PSAP, PSAT1,
PSMB5, PTPRO, RABAC1, RAC2, RACK1, RCN1, RHOA, RHOB, RHOC, RPL11, RPL13AP6, RPL19, RPL21, RPL3, RPL39, RPL5, RPL6, RPL8, RPLP0, RPLP1, RPS12, RPS18, RPS2, RPS20, RPS27L,
RPS3, RPS4X, RPS6, RPS8, RRAS, RRBP1, RTL8C, RTN4, S100A11, S100A6, SCAMP2, SCG5, SEM1, SERINC3, SERPINB6, SERPINE1, SERPINE2, SERPINH1, SFRP1, SH3BGRL3, SHC1, SHLD2, SLC16A3, SLC25A5, SLC2A14,
SLC2A3, SLC30A1, SLC38A2, SMS, SMURF2, SNHG32, SOD1, SPARC, STAT3, STC1, TFPI2, TGFBI, TGFBR2, TIMM8B, TIMP3, TM9SF2, TMBIM6, TMED10, TMEM147, TMSB10, TNFRSF12A, TNPO1, TOMM7, TPBG, TPI1,
TRAPPC4, TSC22D1, TTC3, TUBA1C, TXNIP, TXNL4A, TXNRD1, U2AF1, UBA1, UBB, UGCG, UQCR10, UQCRFS1, UQCRH, VAMP3, VAPA, VAT1, VDAC2, YBX1, YIPF5, YPEL5

Down-regulated or lower (329):
FBXL7, LMO4, IFRD2, GLRX, MYOF, DYNC1H1, FBN1, RPL12, ATP6V1E1, CD81, TUBA1B, LPCAT1, MIF, IARS2, RPS24, VCL, RPL27, MEIS2, CDCA8, LUM, DYNC1I2, SUMO2, TMEM47, CCDC90B, RPL32,
UBE2V1, RPL18, UBE2S, CTSC, INPP5A, RPL4, HNRNPK, CNN3, IARS1, PSMA7, SUPT16H, MYH9, ARMCX6, KXD1, DAG1, CORO1C, TMEM165, WDR45B, AVPI1, GYG1, MCM6, S100A10, RHOBTB3, CNN2, PTBP1,
CFL1, YWHAQ, ARID5B, TRAM2, MANF, AURKA, CCL2, SLC25A3, CCNB1, ENTREP3, ARHGDIA, GLO1, MCM7, ACTN4, PDCD10, RPS13, BAG2, KHDRBS1, TUBB3, PTMA, MYH10, STUB1, GTF2A2, TRMT5, HAS2,
SNRPD2, ACTG2, CDC20, TUBB6, NDUFB6, CKS1B, COL3A1, RPL13, CANX, DIABLO, CRTC3, SEC61B, TMEM248, RPS27A, ZMPSTE24, FBLN5, PRRX2, P4HA1, CDK2AP1, NPM1, TUBB4B, H2AZ1, XPO1, AP3S1, THBS2,
THBS1, VPS26A, DEK, RNF34, HPRT1, MIR1244-3, CKS2, TMSB4X, TUBB, RPS6KA2, RPS19, PLOD1, RPL7A, VCP, ERH, PCLAF, SUMO3, TRIM28, LOX, TPD52L2, RPS23, VBP1, TOMM20, SNRPB, RPL7,
CEMIP, PPIF, ASPM, CYCS, PRMT1, PDLIM2, FBN2, ATP5F1C, NARS1, EEF1B2, DSE, DDX47, H3P6, EPB41L2, ZYX, ARHGAP29, PLAT, UBE2C, CRELD2, PSMB3, IGFBP5, COL5A1, PHB2, LMNB2, PRC1,
BAG6, DLD, THY1, UBL5, RND3, RAB5B, MELK, CYFIP1, SUCLA2, CTNNAL1, TFRC, PPP1R3C, MRPL3, NDUFB3, RPL36, TYMS, RPL41, ACTG1, PLS3, TK1, ILF2, GNG12, NME4, DDA1, BASP1,
TMA7, SULF1, WDR1, COL15A1, HNRNPA1P10, MORF4L1, ADM, PTGS2, MTCH1, ZNF207, CSE1L, DCN, ARF1, CENPU, CSRP2, PDGFC, CHSY1, PDIA3, RPS29, LRRC59, NFE2L1, HSP90AA1, CALM3, UCHL1, MLLT11,
DAB2, LDB2, CAPRIN1, PSMC1, RRM2, FIBP, PCOLCE, MCM2, FOXM1, ABL1, UBC, HMGB2, RTCB, H2AX, TUBA1A, ADH5, PTMAP5, LIMA1, RPLP2, CIB1, FH, DHX15, RUVBL2, TKT, SSR1,
FHL2, RPS27, GREM1, CD63, PSMA1, ARL6IP5, ACLY, TAGLN, CDC123, FAM114A1, MORF4L2, COL5A2, SEC61A1, DYNLT1, OAZ1, MYL9, ACTN1, POMP, COX8A, PTX3, MYLK, NAA10, NDUFC1, NUCLEOLIN, PCNA,
HMGN2, TPX2, MORF4, IMPDH2, LPAR1, SSR4, BDKRB1, ZWILCH, EIF4EBP1, HNRNPA0, PSMG2, RPL24, FZD7, NDUFB5, NOP10, TPM4, PFN1, PTTG1, EIF3CL, UQCRC1, DYNLL1, FZD2, RBMX, PFN2, CSGALNACT1,
PABPN1, RPS3A, RNH1, MXRA7, ATP5MG, PACSIN2, HSPE1, SRP9, HIGD1A, ANP32B, DUSP14, CKAP4, SET, CHCHD2, SLC20A1, CLIC4, ODC1, IDH1, TUFM, RPS11, CNOT7, BLOC1S1, PRRX1, ETHE1, ACTR3,
PTGER2, ERLIN1, POLD2, RPL23A, PSMB7, ANXA5, RTRAF, FAT1, CDC42EP3, SNRPA, DENR, AIDA, DHCR24, PALLD, PSMA6, SCHIP1, TOP2A, ACTA2, SNRPG, ATP5PB, PSMB4, SRSF3, CALR, ALCAM, CCNB2,
GOT2, COTL1, SUZ12, RPL31
